# LY-16350

Organism: Homo sapiens
Source: Enrichr library LINCS L1000 Chem Pert Consensus Sigs
Set type: genes differentially expressed after treatment with a drug or compound
Resource: https://maayanlab.cloud/sigcom-lincs/#/Download

Up-regulated or higher (245):
A2M ACSF2 ACTN1 ADCY2 ADGRL2 ADGRL3 AGR2 AHR ALOX5AP ANKMY2 ANKRD36 ANOS1 ANXA1 APLP2 ARHGAP6 ARHGEF3 ARID4B ARL6IP1 ARPP19 ASCL1 ATAD2 BAALC BCAP31 BCOR BEX1
BMP4 BRD4 BRINP3 BST2 C1QA C1QB CADM1 CAMK2N1 CCN1 CCN2 CCNB1 CCND1 CD96 CDC42EP3 CDK6 CHEK1 CHGB CHST11 CLC CLIC4 COL3A1 COLEC12 CPE CRKL CSGALNACT1
CSRP1 CX3CL1 CXCL14 CYTL1 DACH1 DEFA5 DEFA6 DLC1 DMD DPYSL3 DTNA DVL1 EDNRA EDNRB EFHD1 EIF4G1 ENC1 ERAP2 EYA1 F13A1 FABP7 FANCL FAR2 FBP1 FCGBP
FERMT1 FHL1 FLNA FNDC3B FOXG1 FUBP1 GBP1 GBP2 GFAP GGPS1 GLIPR1 GLRB GOLGA8A GPM6A GPM6B GRAMD2B GRIK2 GSTM3 GUCY1A1 GZMA HEPH HEY1 HMGB2 HNMT HOMER1
HOPX HOXA10 HOXA5 HOXC6 HS2ST1 HSP90AA1 HYOU1 ID4 IGFBP5 IL11RA IL13RA2 IL1RAP INHBB ITGA6 ITGA8 KLK2 KRT15 KRT20 KRT7 LAMB3 LAMP5 LEPR LMO3 LMO4 LRP4
LRRN3 LYZ MAP3K1 MAP3K5 MARCKSL1 MAST4 MATN2 MEIS2 MGP MICALL2 MMP12 MRTFB MSL1 MYBL1 MYBPC1 NCALD NCAM1 NDC80 NELL2 NFATC3 NFIB NPAS2 NR2F1 NR2F2 NRCAM
NSG2 NSMF NTRK2 OGT OLFM4 PAM PARP8 PBX3 PCP4 PCSK1 PDE10A PDE4D PDE8B PDGFC PDIA3 PDLIM3 PDZRN3 PF4 PIK3C2B PIK3CA PLCB1 PLCB3 PLGRKT PLK1 PMP2
POLG2 PPBP PPP2R2B PPP2R5E PPP3CA PRKCA PRSS3 PUF60 QKI RBBP7 RBM34 REG1B REG3A RGL2 RHOBTB3 RIN2 RNF128 RNF38 RTN2 S100A10 S100P SAP30 SCRG1 SDC2 SERPINB5
SI SLC14A1 SLC24A3 SLC2A5 SLC39A4 SMARCA2 SMARCC2 SMC1A SNX11 SORL1 SOX9 SRC SRGN SRRM2 STON1 STUB1 SUB1 SUSD5 SUZ12 SYNM TAOK3 TARP TBX3 TCAF1 TENT5A
TGFB2 TGFBR3 TLE4 TLR4 TM4SF1 TM4SF20 TMEM100 TMEM164 TOP2A TRPS1 TSPAN13 TYROBP VAMP8 VPS28 WIF1 WSB1 WWP2 YWHAB ZNF32 ZNF532

Down-regulated or lower (243):
BBOF1 ME1 SELENBP1 SLC17A3 MT1E EIF5A TAX1BP3 CD81 PDE8A SLC43A3 CCDC198 GAB2 CA12 MAP3K8 MUC4 MZB1 ARMCX2 ALDH1A1 SNCA IFITM3 LYRM4 SLC19A2 SPRR1A CLDN10 CFTR
P3H2 TRIP6 SPINK5 LTF RIPOR2 RASGRP1 IKZF1 OXA1L ABCC4 S100A7 NARS2 SLC27A2 ADM BPHL FXYD2 SERPINH1 PDZK1IP1 DEFB4A BBOX1 SSR3 RPS4Y1 SPRR2B STC1 RETREG1 SLC46A3
GPX1 CTNNB1 POLR2I NANS CA2 RAB17 SHTN1 SH3TC1 OGDHL KRT6A FMO2 KDELR3 ALB CP ZNF146 PDGFA ELOVL5 DDIT4 FOLR1 TMT1A S100A9 LCN2 CFI ASNS GSTP1
ATP12A AKR1C2 DNTT ACSL3 SLC3A1 P4HTM GLB1 CDKN1A MKNK2 HABP2 KDM5D ASRGL1 FABP5 LRRC15 EHD2 RAB38 FAP USP7 NFKB2 CYB5R2 MTCL1 RPS5 OXSR1 AMPD3 NNMT
APOO SLPI BLVRB BEX3 GALNT12 GAL CASP2 ASPN SEC13 ADA2 FOS APOBEC3A GPRC5A PFKM VTN HPN KLF2 HMG20B MYB ECM1 HSPA2 C3 FIS1 ADH1C RRAS2
CILP IFI16 TNFAIP2 PMEL AUH NPC2 CAPG DEFB1 C4BPA IGFBP6 DCN IFITM1 NXN HSPA6 UCHL1 CHAC1 PPP1R15A GBE1 IFITM2 HERPUD1 DDX3Y MUC16 HMGCS1 WFDC2 MT1X
NDEL1 SCD BLNK FUT8 ID1 SERPINB3 SERPINE2 HMOX1 SCGB2A1 GDF15 LYN BSG RWDD1 C6 RCAN2 MRPL48 ECHDC3 AKR1B1 ASS1 PER2 RBPMS JARID2 DUSP1 ESD ALDH3A1
SLC16A6 PER1 UGP2 CPM SLC39A14 MRPS30 GC NINJ2 FTH1 HP PCSK6 CEP57 CYP4B1 EIF3F ADH1B DNAJB9 EIF4A3 PRDX6 ZBTB38 PI3 BAG3 BIN1 BPIFA1 AXL SPON1
AKR1C1 SOD2 PUS7 AHSA1 THBS2 TNFAIP3 NEU1 RDH11 SGK1 CFB CD52 PPM1A KCNJ2 TCEAL9 ATP6V1D PDZD8 PLBD1 REPIN1 VTCN1 IL11 DHCR7 HOXD1 CYFIP2 SERPINB4 MYH10
GNA15 NUP58 EMP3 KRT1 TUBB2A BEX4 CEACAM6 NMU PHGDH PHLDA2 KCNJ15 CYCS CD55 IER3IP1 EIF1AY PCK1 CRYM CHP1
